Organism: Homo sapiens
Source: Enrichr library LINCS L1000 Chem Pert Consensus Sigs
Set type: genes differentially expressed after treatment with a drug or compound
Resource: https://maayanlab.cloud/sigcom-lincs/#/Download

Up-regulated or higher (246):
TBL1XR1, PDLIM1, MYOF, STOML2, SYT1, RHOD, THBS1, LPIN1, SET, ZNF395, ST3GAL5, ID4, NACC2, PLS3, LAPTM4B, CSTA, CAV2, WT1, DHCR24, CDH6, GJA1, SORL1, VAMP8, BCAM, PON2,
S100A10, MTERF3, FDPS, ECM1, ZNF217, ADCY1, SMAD3, CAV1, AKR1C2, TBC1D9, KIAA0232, SLC2A6, EHD4, RIPOR2, FLRT3, ZBTB18, AKR1C1, ARAP3, NVL, GLUD1, TRIM22, MN1, TES, FZD6, PDZD2,
JUP, AMIGO2, ADGRF5, RPS6KA2, SLC20A1, RASSF2, RIN2, VWF, GBP2, CDC42SE1, SEMA3A, MARCKS, CAST, LAMB3, KCTD12, SCGB1D2, LPAR6, ABCC3, TACSTD2, GAB2, KRT14, TRIB2, OSBPL3, PITPNB, GAS6,
FABP4, LAMP5, SMC1A, ESR1, KLK7, IRS1, NT5E, SMG7, CEP57, EGR3, SERPINB9, KLK8, MUC16, PALMD, OPN3, SLC4A7, PSIP1, GPR88, RIPK4, RTN2, CHN1, CEP68, CLIC5, HAL, KRT18,
IARS2, PAEP, NLRP2, PTPRK, IL18, GMPR, CNN3, ACOT9, XPNPEP1, SERPINF1, MET, CHMP4A, RNF38, MMD, ACLY, ADGRL2, AREG, CASP2, MYO6, ODC1, ADD3, FILIP1L, LY86, APOH, CDC42EP3,
PAICS, LEF1, NCOA2, ACSL1, NOTCH2, PDGFC, HSPA8, F13A1, RIOX2, HOXB6, COL10A1, LYPD1, DUSP3, PAK6, PNOC, CD200, YWHAE, SHROOM2, ALDH1A3, ADA2, DCPH1, SPON1, EMP1, AKT3, CPE,
FGG, TREM2, COL5A2, PYCARD, KLK6, PMM2, LIMK2, SERPINA6, BTG3, ATXN1, NXN, DCTN3, ADCY9, HLA-DPA1, WWC3, ELP1, TLR2, ZYX, CRYBG1, PPP1R3C, TM4SF1, SCUBE2, FN1, ITPKB, CIAPIN1,
CALM3, PLAU, IKZF1, ANGPTL2, HBS1L, SCGB2A2, CEACAM6, PKM, TBC1D8, CILP, HSPA4, ZBED2, CX3CR1, THBD, CA12, TFAP2C, FRY, TP53, PLEKHF2, ATP6V1B1, KLK10, RASGRP1, MSMO1, RGL1, PLXNB2,
HMGCS1, AUTS2, ST6GAL1, IMPA2, SPRR1B, SCGB2A1, INTS8, TPBG, AQP3, DOK5, PLK1, MDFIC, AKR1C3, CAPN2, AHR, DLC1, TGFB1, PTGIS, SPRED2, FOCAD, ABCC4, RRS1, TPM4, SQLE, SVIL,
NRP1, MCCC2, FAP, SOWAHC, ECHDC3, RNF19B, FOXO1, CD93, PTPRE, ATXN10, TFEC, EZR, LPL, TMPRSS3, BAG3, MRPS2, NELL2, GLUD2, RBMS1, FBXO28, GAS1

Down-regulated or lower (242):
CYP3A4, PDZK1IP1, PRPF19, BMP2, DLK1, SCG5, MAGEA3, FBN2, BLVRB, CHGB, SI, GSN, TMSB15A, VNN1, OLFM4, TBX3, LSM7, PCSK1, VEGFA, BSCL2, ZDHHC11, HBD, REG1A, SRD5A1, ASS1,
PDZRN3, ETS2, MUC2, GTF2H4, MAGEA6, SIK1, NUCB2, CHGA, HES1, LGALS3BP, DDX3Y, PRAME, SLC35A3, FTH1, STMN2, CHI3L2, KRT20, PDE1A, TXNIP, PIGR, PLCB4, KDM5D, LEFTY1, NANS, GNAS,
HMGB2, PRPH, GOLIM4, CALML4, EPB41L3, SERPINA3, P4HB, CD8A, REG3A, GANAB, RARRES1, BEX1, PTBP2, PMP2, TCN1, CYP27A1, DIRAS3, MT1X, SAT1, DMBT1, ZNF331, CDC20, PYCR1, MAGEA12, GLUL,
HSD17B4, TMEM176B, RRBP1, MMP12, SEMA3B, SLC2A10, ABCB1, MT1HL1, HMG20B, S100P, DDIT3, PTTG1, MAB21L2, GOLGA8H, FKBP2, PLOD2, MT1E, FABP5, DEFA5, GOLT1B, ABL1, IL13RA2, HMGN5, MT1H, NAT9,
MSX1, SELENOP, PPIF, TFF1, GSTT1, EDN3, CHKA, RPS4Y1, TMEM158, HIRA, LGR5, COL1A2, ARMCX1, TSPAN4, NUP85, MT1F, APOD, CPS1, PBLD, LLGL2, BCL2A1, RELN, PRKAA1, GOLGA8A, UAP1,
FKBP11, SLC38A10, CXCL8, TMEM176A, DUSP1, RGS2, PROM1, GALNT2, NTRK2, NFASC, PAN2, CCDC86, CKB, ERO1A, SPINK4, OLFM1, PDK4, CTH, ALDH1A1, GREM1, CLDN3, ATP1B3, SLC16A6, ELL2, DUOX2,
SSX1, GABRP, JPT1, DUT, FBXO11, ISG15, TFF3, PCP4, ADAMDEC1, CYBA, PCNA, L1CAM, MRPS16, XK, IFITM3, RBPJ, IFITM2, HOXC10, NCAM1, TENT5C, CXCL3, PLA2G2A, MAOA, CLASRP, HK2,
PSMD2, CDKN1C, ALDOB, CLCA1, ID1, SLC16A1, HACL2, REG1B, DCLK1, WFDC1, CPD, BMP4, CXCL5, SNAPC1, TG, LIPG, FCGBP, GALNT12, EIF1AY, DEFA6, DDIT4, CTSC, TESC, NDRG2, CREM,
LCN2, TMEM132A, SLC31A1, MEP1A, MCOLN1, CLCA4, FUT2, NUSAP1, TF, RRAGD, ARHGAP44, NAMPT, PLPP2, DDX39A, GMDS, MT2A, ADH1C, COL9A3, SEC61B, VAT1, MAP1B, MT1G, CYBRD1, TKTL1, SOSTDC1,
TCEAL9, IFITM1, SLC44A4, PRKACB, PRUNE2, PCGF2, MME, SRC, HOOK2, NR1D2, SEC62, TRIM36, FABP1, PLBD1, ADCY2, ZIC1, POU2AF1

Gene set: MDL-72832
